Organism: Homo sapiens
Source: CM4AI KOLF21J CRISPRi Gene Perturbation Atlas, Harmonizome

Up-regulated genes (194):
NUDT17, KLK12, ARPP21, PRSS54, PF4V1, GPRC6A, PPP4R3A, OR56A3, DNAJC30, GALNT15, TSSK1B, PRLR, RGS4, KRABD5, SPDYE4, BSX, ATP6V0E1, NUP58, KLHDC9, TLR1, FCMR, EXOSC1, CCDC198, IHO1, PPID,
FFAR4, ELOA2, ALOX5AP, YWHAQ, FLOT2, DIRAS2, PRSS21, GPR19, ARL14EPL, ZEB2, MMGT1, GDF9, LY96, GLOD5, H1-8, MFAP3, RABGAP1L, LY6G6C, SHH, ERLIN2, SLX1A, SMIM14, PPIP5K1, AMER2, SMPD1,
MIOS, PHACTR3, CD68, TAFA3, ADAMTS9, LRTM3, PLB1, DYNAP, ARHGEF26, FASTKD4, TAMM41, TNFRSF9, IGF2BP3, DCAF13, NDC1, COX8C, TAF7L, NKX2-4, OSR2, MLC1, ADAM17, CD14, XIAP, HPR, ART4,
ABCD2, CFAP100, FGR, TRHR, DAO, SSTR3, EIF2S3B, MLANA, AWAT1, VAV1, COQ7, DBX2, SERPINA10, CD6, CHRFAM7A, ANKRD63, FBXO47, PRR15L, SPAM1, KLK15, RGCC, COPZ2, SMIM45, MT4, CABCOCO1,
PIP4K2C, CATSPERD, NAP1L1, UBA2, PSAPL1, POGLUT3, TDRD10, NPAS4, SCART1, MGAM2, CAB39, PAN2, TMEM176B, PRSS37, CPLX3, PPFIBP2, CYS1, PLA2G2C, GNL1, SIGLEC1, F2RL2, FUT3, CHST5, C3orf85, ABCG5,
SNAPC4, SPHK1, TMEM187, PLA2G15, LIPN, ODF1, PPP1R14D, ZNF441, RRAD, LMO1, ANXA8, ARPC5, ADGRF4, SULT6B1, TPTE, ADGRF1, FAM209A, UGT2B7, P2RX3, GCOM1, KLRC1, PRDM14, GFAP, TBC1D3I, DEPP1,
DDIT4, TMEM31, VTCN1, ZNF574, CCL25, GBP2, DMRTC1B, HBA2, FBXO39, PRSS41, STRIT1, TNR, CLEC14A, ZNF81, MANSC1, COMMD9, DMBT1, KIRREL2, H4C14, TXNDC8, FAM81B, CAPN9, ACTL6B, MS4A4E, ERP27,
TRIM55, CD1C, IMP3, BIRC3, ASIC3, CCDC166, PRRT1B, MAJIN, RNF222, CYLC1, SAMD5, FABP12, CBY2, KLK7, CPB1, ADRA1B, C20orf144, CXCL16, ABCC12

Silenced gene: ZNF233
